Gene set: CRCGN009_HEPG2_24H:A12
Species: Homo sapiens
Database: Harmonizome dataset Carcinogenome Chemical Perturbation Carcinogenicity Signatures
Description: propyl gallate 1.24 um perturbation at 24 h in HEPG2 (Carcinogenome)
Set type: small molecule perturbation
Association: gene-small molecule perturbation associations by differential expression of gene following small molecule perturbation
Measurement: gene expression by L1000 assay

Increased expression (42):
MAP7, PEX11A, PRR15L, NR1H2, CHN1, P4HTM, CARMIL1, CYCS, DYRK3, KIFBP, STIMATE, INPP4B, IKBKE, MYLK, FCHO1, IKZF1, INTS3, LPAR2, NFKBIE, FZD7, CCDC85B, GSTZ1, CNPY3, TIAM1, GHR,
SMARCD2, KCNK1, GRWD1, KLHL21, STK10, PIM2, LOXL1, NUDT9, TGFB3, PAF1, FUT2, ANKRD40, DUSP4, HDGFL3, CHEK2, DIPK1A, TBP

Decreased expression (44):
- TLR4 (toll like receptor 4)
- HERPUD1 (homocysteine inducible ER protein with ubiquitin like domain 1)
- ADI1 (acireductone dioxygenase 1)
- FAIM (Fas apoptotic inhibitory molecule)
- PECR (peroxisomal trans-2-enoyl-CoA reductase)
- DHRS7 (dehydrogenase/reductase 7)
- ZMIZ1 (zinc finger MIZ-type containing 1)
- NGRN (neugrin, neurite outgrowth associated)
- GNAS (GNAS complex locus)
- LAP3 (leucine aminopeptidase 3)
- ABL1 (ABL proto-oncogene 1, non-receptor tyrosine kinase)
- TCEAL4 (transcription elongation factor A like 4)
- ZNF586 (zinc finger protein 586)
- RAI14 (retinoic acid induced 14)
- PKIG (cAMP-dependent protein kinase inhibitor gamma)
- FBXL12 (F-box and leucine rich repeat protein 12)
- LOC124907782 (dual specificity protein phosphatase 22)
- MAP3K2 (mitogen-activated protein kinase kinase kinase 2)
- EGF (epidermal growth factor)
- CEBPD (CCAAT enhancer binding protein delta)
- CAB39 (calcium binding protein 39)
- KIF13A (kinesin family member 13A)
- RALA (RAS like proto-oncogene A)
- ZFP37 (ZFP37 zinc finger protein)
- MYCT1 (MYC target 1)
- SLC35F2 (solute carrier family 35 member F2)
- GOLT1B (golgi transport 1B)
- ENTREP2 (endosomal transmembrane epsin interactor 2)
- DYNLT3 (dynein light chain Tctex-type 3)
- GRB10 (growth factor receptor bound protein 10)
- GIPC2 (GIPC PDZ domain containing family member 2)
- PLPPR1 (phospholipid phosphatase related 1)
- ELAC1 (elaC ribonuclease Z 1)
- ANKRD10 (ankyrin repeat domain 10)
- SH3GL1 (SH3 domain containing GRB2 like 1, endophilin A2)
- LOC102724560 (cystathionine beta-synthase like)
- SUSD5 (sushi domain containing 5)
- GLRA1 (glycine receptor alpha 1)
- PIH1D1 (PIH1 domain containing 1)
- TLCD3A (TLC domain containing 3A)
- ANO10 (anoctamin 10)
- TOR1A (torsin family 1 member A)
- NOX4 (NADPH oxidase 4)
- SGCB (sarcoglycan beta)
